Organism: Homo sapiens
Source: Harmonizome dataset Tahoe Therapeutics Tahoe 100M Perturbation Atlas
Set type: drug perturbation
Association: gene-drug perturbation associations by differential expression of gene following drug perturbation
Measurement: gene expression by RNA-seq

Increased expression (100):
- IGFBP3 (insulin like growth factor binding protein 3)
- EEF2 (eukaryotic translation elongation factor 2)
- HSP90B1 (heat shock protein 90 beta family member 1)
- LDHA (lactate dehydrogenase A)
- VIM (vimentin)
- PCBP2 (poly(rC) binding protein 2)
- AFDN (afadin, adherens junction formation factor)
- SLC2A3 (solute carrier family 2 member 3)
- DNER (delta/notch like EGF repeat containing)
- PDE8A (phosphodiesterase 8A)
- PHLDB2 (pleckstrin homology like domain family B member 2)
- BSG (basigin (Ok blood group))
- FLNB (filamin B)
- FLNA (filamin A)
- HILPDA (hypoxia inducible lipid droplet associated)
- SEC24A (SEC24 homolog A, COPII component)
- EIF2S2 (eukaryotic translation initiation factor 2 subunit beta)
- PDGFA (platelet derived growth factor subunit A)
- MYH9 (myosin heavy chain 9)
- ASPH (aspartate beta-hydroxylase)
- BZW1 (basic leucine zipper and W2 domains 1)
- CANX (calnexin)
- ZCCHC7 (zinc finger CCHC-type containing 7)
- APLP2 (amyloid beta precursor like protein 2)
- CAPRIN2 (caprin family member 2)
- CCDC47 (coiled-coil domain containing 47)
- ARAP1 (ArfGAP with RhoGAP domain, ankyrin repeat and PH domain 1)
- FNIP1 (folliculin interacting protein 1)
- EFNA5 (ephrin A5)
- HDLBP (high density lipoprotein binding protein)
- ABL1 (ABL proto-oncogene 1, non-receptor tyrosine kinase)
- SNX13 (sorting nexin 13)
- ERO1A (endoplasmic reticulum oxidoreductase 1 alpha)
- FAM193A (family with sequence similarity 193 member A)
- SCRN1 (secernin 1)
- HLA-A (major histocompatibility complex, class I, A)
- PTMA (prothymosin alpha)
- SF3B1 (splicing factor 3b subunit 1)
- EGFR (epidermal growth factor receptor)
- NAV2 (neuron navigator 2)
- RERE (arginine-glutamic acid dipeptide repeats)
- TBC1D8 (TBC1 domain family member 8)
- NDRG1 (N-myc downstream regulated 1)
- EPAS1 (endothelial PAS domain protein 1)
- ARHGAP21 (Rho GTPase activating protein 21)
- SEMA4B (semaphorin 4B)
- TMED9 (transmembrane p24 trafficking protein 9)
- YWHAE (tyrosine 3-monooxygenase/tryptophan 5-monooxygenase activation protein epsilon)
- PBX3 (PBX homeobox 3)
- ITGB4 (integrin subunit beta 4)
- ANXA2 (annexin A2)
- BNIP3L (BCL2 interacting protein 3 like)
- UBE2E2 (ubiquitin conjugating enzyme E2 E2)
- KIAA1328 (KIAA1328)
- NSD2 (nuclear receptor binding SET domain protein 2)
- NR3C1 (nuclear receptor subfamily 3 group C member 1)
- BNIP2 (BCL2 interacting protein 2)
- DDX6 (DEAD-box helicase 6)
- DCP2 (decapping mRNA 2)
- CFLAR (CASP8 and FADD like apoptosis regulator)
- SNX9 (sorting nexin 9)
- SYNCRIP (synaptotagmin binding cytoplasmic RNA interacting protein)
- SENP5 (SUMO specific peptidase 5)
- HSPA9 (heat shock protein family A (Hsp70) member 9)
- NPTN (neuroplastin)
- DGKD (diacylglycerol kinase delta)
- ITGB1 (integrin subunit beta 1)
- IDS (iduronate 2-sulfatase)
- EGR1 (early growth response 1)
- SEC13 (SEC13 homolog, nuclear pore and COPII component)
- SETD5 (SET domain containing 5)
- MCL1 (MCL1 apoptosis regulator, BCL2 family member)
- CALR (calreticulin)
- RSRC2 (arginine and serine rich coiled-coil 2)
- P4HB (prolyl 4-hydroxylase subunit beta)
- RPSA (ribosomal protein SA)
- SMURF1 (SMAD specific E3 ubiquitin protein ligase 1)
- COTL1 (coactosin like F-actin binding protein 1)
- GIGYF2 (GRB10 interacting GYF protein 2)
- PSMD12 (proteasome 26S subunit, non-ATPase 12)
- PSEN1 (presenilin 1)
- SMAD3 (SMAD family member 3)
- HOOK2 (hook microtubule tethering protein 2)
- SDK1 (sidekick cell adhesion molecule 1)
- TMEM41B (transmembrane protein 41B)
- SREBF2 (sterol regulatory element binding transcription factor 2)
- PPFIBP1 (PPFIB scaffold protein 1)
- TPM4 (tropomyosin 4)
- PCMT1 (protein-L-isoaspartate (D-aspartate) O-methyltransferase)
- HPS5 (HPS5 biogenesis of lysosomal organelles complex 2 subunit 2)
- RNF111 (ring finger protein 111)
- CUL5 (cullin 5)
- CNOT2 (CCR4-NOT transcription complex subunit 2)
- COG6 (component of oligomeric golgi complex 6)
- HSP90AB1 (heat shock protein 90 alpha family class B member 1)
- RFWD3 (ring finger and WD repeat domain 3)
- EEF1D (eukaryotic translation elongation factor 1 delta)
- PHLDA1 (pleckstrin homology like domain family A member 1)
- MSN (moesin)
- HJURP (Holliday junction recognition protein)

Decreased expression (100):
- GAPDH (glyceraldehyde-3-phosphate dehydrogenase)
- HSP90AA1 (heat shock protein 90 alpha family class A member 1)
- CD44 (CD44 molecule (IN blood group))
- IMMP2L (inner mitochondrial membrane peptidase subunit 2)
- DST (dystonin)
- GOLGA4 (golgin A4)
- RBM39 (RNA binding motif protein 39)
- SMYD3 (SET and MYND domain containing 3)
- RDX (radixin)
- ANKRD11 (ankyrin repeat domain 11)
- EIF5B (eukaryotic translation initiation factor 5B)
- TPX2 (TPX2 microtubule nucleation factor)
- CENPF (centromere protein F)
- SCAPER (S-phase cyclin A associated protein in the ER)
- CRIM1 (cysteine rich transmembrane BMP regulator 1)
- PPP6R3 (protein phosphatase 6 regulatory subunit 3)
- NUCKS1 (nuclear casein kinase and cyclin dependent kinase substrate 1)
- MACF1 (microtubule actin crosslinking factor 1)
- HNRNPA2B1 (heterogeneous nuclear ribonucleoprotein A2/B1)
- PHF20 (PHD finger protein 20)
- BABAM2 (BRISC and BRCA1 A complex member 2)
- ANKRD28 (ankyrin repeat domain 28)
- PNISR (PNN interacting serine and arginine rich protein)
- GBE1 (1,4-alpha-glucan branching enzyme 1)
- BIRC3 (baculoviral IAP repeat containing 3)
- RRBP1 (ribosome binding protein 1)
- UACA (uveal autoantigen with coiled-coil domains and ankyrin repeats)
- WDPCP (WD repeat containing planar cell polarity effector)
- TPT1 (tumor protein, translationally-controlled 1)
- NAP1L1 (nucleosome assembly protein 1 like 1)
- PRRC2C (proline rich coiled-coil 2C)
- BCAS3 (BCAS3 microtubule associated cell migration factor)
- ATM (ATM serine/threonine kinase)
- GOLGB1 (golgin B1)
- SLC19A1 (solute carrier family 19 member 1)
- ZNF292 (zinc finger protein 292)
- CEP170 (centrosomal protein 170)
- YAP1 (Yes1 associated transcriptional regulator)
- DDX5 (DEAD-box helicase 5)
- FBXL7 (F-box and leucine rich repeat protein 7)
- ASH1L (ASH1 like histone lysine methyltransferase)
- AHNAK (AHNAK nucleoprotein)
- KMT2E (lysine methyltransferase 2E (inactive))
- RTN4 (reticulon 4)
- BCAR3 (BCAR3 adaptor protein, NSP family member)
- SLC38A2 (solute carrier family 38 member 2)
- ANKRD12 (ankyrin repeat domain 12)
- PABPC1 (poly(A) binding protein cytoplasmic 1)
- STAU1 (staufen double-stranded RNA binding protein 1)
- RAD51B (RAD51 paralog B)
- SPATS2 (spermatogenesis associated serine rich 2)
- RAB33B (RAB33B, member RAS oncogene family)
- RIGI (RNA sensor RIG-I)
- AP2B1 (adaptor related protein complex 2 subunit beta 1)
- TXNRD1 (thioredoxin reductase 1)
- APBB2 (amyloid beta precursor protein binding family B member 2)
- RPL36 (ribosomal protein L36)
- RUNX1 (RUNX family transcription factor 1)
- RB1CC1 (RB1 inducible coiled-coil 1)
- TMEM123 (transmembrane protein 123)
- TFRC (transferrin receptor)
- SSH2 (slingshot protein phosphatase 2)
- TCERG1 (transcription elongation regulator 1)
- CAPZA1 (capping actin protein of muscle Z-line subunit alpha 1)
- CKAP5 (cytoskeleton associated protein 5)
- EXOC4 (exocyst complex component 4)
- RPS17 (ribosomal protein S17)
- GNAQ (G protein subunit alpha q)
- EIF4G2 (eukaryotic translation initiation factor 4 gamma 2)
- RPL23 (ribosomal protein L23)
- RPLP1 (ribosomal protein lateral stalk subunit P1)
- DENND4A (DENN domain containing 4A)
- RSF1 (remodeling and spacing factor 1)
- ERC1 (ELKS/RAB6-interacting/CAST family member 1)
- RPS27A (ribosomal protein S27a)
- MAP3K2 (mitogen-activated protein kinase kinase kinase 2)
- NFE2L2 (NFE2 like bZIP transcription factor 2)
- MT2A (metallothionein 2A)
- ARL15 (ARF like GTPase 15)
- TAF1D (TATA-box binding protein associated factor, RNA polymerase I subunit D)
- RSRC1 (arginine and serine rich coiled-coil 1)
- MRE11 (MRE11 double strand break repair nuclease)
- UBE2K (ubiquitin conjugating enzyme E2 K)
- ELL2 (elongation factor for RNA polymerase II 2)
- MYO10 (myosin X)
- RPL7 (ribosomal protein L7)
- MINDY2 (MINDY lysine 48 deubiquitinase 2)
- IL6ST (interleukin 6 cytokine family signal transducer)
- TXNIP (thioredoxin interacting protein)
- PRR11 (proline rich 11)
- CEP350 (centrosomal protein 350)
- PICALM (phosphatidylinositol binding clathrin assembly protein)
- PTK2 (protein tyrosine kinase 2)
- MON2 (MON2 regulator of endosome-to-Golgi trafficking)
- ANO6 (anoctamin 6)
- SEPTIN9 (septin 9)
- FBXO11 (F-box protein 11)
- POFUT4 (protein O-fucosyltransferase 4)
- STARD4 (StAR related lipid transfer domain containing 4)
- ZC3HAV1 (zinc finger CCCH-type containing, antiviral 1)

Set: Cinacalcet_SW 1271
Cinacalcet perturbation in SW 1271 cell line (Tahoe Therapeutics)
